# AKT1.GSK3B.LCK.MAPK1.MAPK11.MAPK12.MAPK14.MAPK8.PRKCA.ROCK1.RPS6KB1 CPC004 HCC515 24H:BRD-K06543683-066-01-3:10

Organism: Homo sapiens
Source: KEA3, L1000FWD kinase drug targets library
Content: genes that change under drugs that target the kinase (L1000)

Genes (409):
MED1, ADH1B, NNMT, WIF1, ALDH1A3, SNAPC1, TFIP11, MUC5B, TRA2A, UTP3, TNPO1, ARL6IP1, PLIN2, UQCRB, FOS, TBC1D9B, SYNCRIP, TAPBP, SOX4, RGS2, ALDH5A1, KCNMA1, CCL18, GRIA2, CENPF,
CYB5A, GFUS, ACKR3, RPS5, SYNGR1, PSMB9, WAPL, RAP2B, FBN2, PRKCB, SLC4A4, G0S2, ADNP, PLTP, CXCL12, TPD52, TCN1, PAM, PPP2CA, WNT5A, PLIN1, SMARCE1, TXNRD1, SLC2A3, PTPRN2,
SOX17, TOP2A, HNRNPF, TIMM9, TMPO, RET, HSPA4L, COL5A2, CD84, GPRC5A, SCARB2, KDM5D, CEBPZ, RACGAP1, LOXL1, EMX2, STAM, RBP1, REEP5, FCER1A, DCK, VEGFA, THBS4, PUM1, RHOF,
FGFR4, CLTC, SULF1, CKB, A2M, RLF, MAX, TFAP2C, MSX1, MRPS30, LMNB1, SNRK, CAV2, SLC7A11, TOB1, HSPH1, POLR2E, TMBIM6, GUSBP3, COL6A1, CTSH, PIGT, SPTBN1, MGLL, PLPBP,
ORM1, STOM, SPINK1, HSPA9, MAPK6, KRT14, WSB1, TGFBR2, MTCL1, SCAND1, NID1, MRPL58, BSG, SFN, CEACAM5, ENPEP, PCNA, DKK1, RPS4Y1, OTULINL, KMO, TGFB1, SEC24B, FAH, BBOX1,
NIPBL, MEIS1, GOLPH3, GAA, CYP4B1, GLOD4, CHERP, AVPI1, JCHAIN, NFKBIA, TFF1, PFN2, GATAD1, ZNF589, TWIST1, CCNB2, ABCF3, MECOM, CHIC2, KLF5, AURKA, SLC30A1, SCAF8, HSPA8, PDGFRA,
POLR2I, IRS2, ECM1, JMJD6, COL1A2, TCF7L2, EZR, MSMB, FBXL12, COXFA4L2, TSPAN7, MYC, JPT1, ESR1, EPN2, GGCX, ANO1, GNG10, PLAU, MRFAP1L1, DDX3Y, DUSP5, CFI, CX3CR1, NGDN,
GABPB1, PKIA, XIST, CDK17, UBE2I, TIMP3, CRLF3, TOMM70, ARHGEF40, EDNRB, ASAH1, PIK3R1, CD47, FCGBP, RARRES2, SLC47A1, GSPT2, TRAPPC3, MID1, GDI1, MARCHF3, COL6A3, MGP, HMOX1, USP6NL,
CXCL13, TXLNA, PFKL, GPX2, TUSC3, LBR, ANXA4, WEE1, DNAJB1, PTGS1, THY1, ARIH1, GCH1, RRAGC, G3BP2, TRBC1, COL3A1, MFAP2, UBAP2, ATMIN, MED13, CASP7, SLC75A1, SLC2A4RG, YWHAE,
NEFH, BGN, CLPX, COL6A2, RBM12, SGK1, NRIP1, CXCL2, MTA1, ADO, MMP9, PLK1, PEG10, ASPN, HSPA1A, VTCN1, RAMP1, RAE1, SERPINB9, CES1, FA2H, TBL1X, ATP2B1, COL1A1, GOLGA5,
CCNA2, EPHX1, PRSS21, NBR1, CTR9, ADD3, LRRC17, ATP1B1, RNF38, DMBT1, CCT6A, RAB21, F2R, TMEM97, FABP4, MGAT2, CA12, CAMK2N1, APLP2, ZC3H4, HES1, TACC2, DDX10, MMP11, RAB22A,
GJA1, HEG1, SLC7A1, CD58, KRT15, DCTN5, MCUR1, BZW2, FEM1B, TSPAN8, TFB2M, LRRC47, RNF111, BLMH, EGFL6, GSTZ1, UBR7, FBXO34, MAPK13, FGFR2, CDH3, PPFIBP1, DNAJC10, G3BP1, HIP1,
PSEN1, CTTN, LIPG, SPARCL1, RAB14, KAT5, DUSP4, ANGPTL2, RBP4, ARFIP2, CDKN1C, MALL, ZNHIT3, ZNF410, WDR82, SRGN, GPX3, SEL1L3, MARCO, CD24, CXCL10, RETREG3, XPNPEP1, CALD1, FHL1,
MCOLN1, NUP98, EGR1, RPP38, SLC38A2, GPATCH8, CDCA4, CKS2, CHGB, ACADM, MED6, PLD3, AP2B1, NIPA2, CLU, MYBPC1, TAGLN, STK39, CLTA, TRIM29, PSMD12, PRP4K, RBM15, PTX3, ENOSF1,
ABCG1, COL18A1, BLCAP, TYROBP, PUF60, NOL11, ADCY1, MBNL2, ANXA11, CSTF1, CP, CAV1, NUSAP1, BAG5, ASPH, TBC1D4, CCT2, UPK1B, AHSA1, SDC2, FMO2, DYRK1A, RAB8B, SERPING1, AKAP12,
TTC3, NUP50, CDKN2A, EIF4A3, CCN2, TFAP2B, DNAJC7, DDIT4, HCCS, SLC39A6, CANT1, SOX9, IGFBP7, CBS, TMX4, CRK, UBE2Z, NUCB1, KCNN4, CADM1, CDC42EP4, PTP4A1, CHPT1, SLC6A14, ZFAND6,
IMP3, GUK1, ASS1, ARHGEF7, HSPA4, LDB2, ZNF185, CLEC11A, H2AX
